Gene list: interleukin-15_human_PBMC_GSE59184_ligand:144
Species: Homo sapiens
Database: Enrichr library Ligand Perturbations from GEO
Study: GSE59184
Set type: genes differentially expressed after treatment with a ligand
Resource: http://www.ncbi.nlm.nih.gov/geo/

Up-regulated or higher (321):
S100A12, DTX3L, DNAAF1, FCGR1BP, LOC644090, GARS1, BCL2A1, SLAMF8, CRYBG1, MRPS24, ZDHHC16, SUSD6, LAMP3, RILPL2, AKR1B1, CCL8, NFE2L1, CTSV, DENND5A, ACSL1, CXCL1, PLA2G7, AQP9, RHOQ, SERPINB9,
OPHN1, ADA, SELENOS, CLIC4, MT1HL1, MRC1, TNIP3, SERPINB9P1, CXCL3, HAS1, RAC2, ADAMDEC1, DNAJB6, ABCC1, IER5, SLC7A7, GSDME, NBPF10, RNF144B, RFTN1, ARPC3, DDX21, ANKRD22, PIM3, CHST2,
CSF2RB, AK4, IDO1, LILRA6, OLFML2B, CD83, NBPF15, EHD1, P2RX4, ITGB8, WTAP, PTGS2, DNAJB9, YRDC, TUBB, RHBDF2, GPR137B, PLAC8, ADGRE1, CCL24, SELENOF, DLL1, IGF2R, ENPP2, LYN,
OLIG1, RIPK2, TNIP1, ACOD1, RAP1B, DYNLT3, RNF149, CD274, CSTA, MARCKS, IFIT3, TNFAIP6, SGPP2, KCNJ2, ALOX5AP, PRDX1, CXCL10, CEBPB, PCID2, LILRB3, SOD2, TNFAIP2, TRIP10, ZC3H12A, LHFPL2,
WFDC21P, SLC2A6, SERPINB2, CRIM1, MMP9, RASSF4, UCP2, PSME2, VNN2, NIBAN1, SIGLEC10, ATP2B1, SLC43A3, PILRA, IFI16, PSTPIP2, LAP3, MT1F, MIR155HG, GSAP, UBE2L6, FPR2, ICAM1, CLEC4E, IFNGR2,
CREG1, SAMTOR, PPA1, CCL3, WARS1, BASP1, PIM1, F3, HEXB, NFKB1, ATP13A3, SNX10, MAP3K4, LCP2, RIN2, INHBA, LOC285628, GNG11, MMP14, TNFRSF1B, IL1B, ASAP1, TNFAIP8, SAMSN1, HSPB7,
JAML, CYB561A3, NAMPT, LILRB1, SPECC1L, IGSF6, NDUFV2, GRAMD1A, GBP2, PTAFR, MT1X, IL6, SMPDL3A, ABCA1, CD47, PPBP, IRF8, STAT4, NAGK, G0S2, NARS1, IRF1, TXN, ACSL5, DPYSL2,
CXCL8, TMBIM4, S100A9, ADM, B4GALT5, PROCR, RNF13, MGLL, IL1A, MT2A, DNAJA1, ARFGAP3, CXCL2, LY96, GBP1, PTX3, CXCL5, MAFF, TMEM60, ZC3H12C, SLC7A5, GNS, NMI, MT1E, TAP1,
SLAMF7, SOCS3, C3, FCGR2B, CSTB, PMAIP1, HCK, RAB31, PNRC1, RUBCNL, GJB2, DRAM1, PSMA6, AMPD3, SERPINB1, CCRL2, ASAH1, LILRA3, IL10, MT1H, CCL7, TNFSF13B, RAB13, IL7R, IER3,
ELOVL7, KCNN4, GBP5, GPNMB, C1orf122, PELI1, ZNRF2, ORAI1, MRPL52, CD44, MSANTD3, CCL20, GLRX, CTSZ, SLC2A3, CD48, NFKBIA, GPR84, GCH1, LITAF, HSPA1A, MTF1, PIK3AP1, PFKFB3, HIF1A,
CDC42EP3, ABRACL, PIM2, NFKBIZ, CTSL, GLA, NCF1C, TNFSF8, CCL4, SERPINA1, VAV1, SLC15A3, STK26, SMS, CYP27A1, CREBL2, LILRB2, ST3GAL1, RHOU, MS4A14, ACP5, H1-0, KMO, TLR8, TRAF1,
SECTM1, CCL22, DMXL2, PLAUR, FTH1, GADD45B, NINJ1, CXCL6, C3AR1, NBPF11, PDE4B, CES1, QPCT, GIMAP2, GNG10, TFPI2, LOC731424, CCL2, SEC22B, TXNDC5, COXFA4L3, FPR1, ITGB2, BATF, TNFAIP3,
SNX9, PDE4DIP, SLC16A10, SGTB, STAT1, UXS1, NCF1, PLEK, ARL5B, GRINA, ST20, TMEM138, SMCO4, SEC61G, MREG, LAMP1, FFAR2, HCAR3, CD81, TNF, MAP3K5

Down-regulated or lower (279):
ACTB, ADAP2, ALCAM, AMPD2, ANXA1, APOBEC3A, ARL4C, ATOSB, ATP6V0D1, BTG1, C1orf162, C5AR1, CALHM2, CAPN2, CARD16, CCNI, CCR1, CCR5, CD163, CD36, CD52, CD9, CEBPA, CEBPD, CFD,
CFL1, CFP, CHP1, CHSY1, CLEC5A, CLEC7A, CLIC1, COTL1, CPNE2, CSF1R, CSNK2B, CST3, CST6, CXCR4, CYTIP, DENND11, DGKD, DHRS9, DOK2, DUSP6, EEF1A1P9, EEF1B2, EEF1G, EEIG2, EGR2,
EIF3H, EIF3L, EMP3, ENG, EVI2A, EVI2B, FABP5, FAU, FCGR3B, FGL2, FLNA, FN1, FOS, FPR3, FUCA1, FXYD5, GABARAP, GAPDH, GAPT, GASK1B, GLIPR1, GMFG, GNAS, GNG5, GPAT3,
GPR160, GPR183, GPX1, GPX4, H3P6, H4C3, HCLS1, HLA-DMA, HLA-DPA1, HLA-DRA, HLA-DRB1, HLA-DRB3, HLA-DRB5, HLA-DRB6, HMGB1, HMGN1, HMGN2, HMOX1, HNRNPA1, HNRNPA1L2, HPSE, HS3ST1, HTRA1, IER2, IFI30,
IFNGR1, IL13RA1, IL1R2, INSIG1, ITGAE, ITGAL, ITGAV, ITM2B, JARID2, JTB, JUND, LAPTM5, LGALS1, LGALS3, LMNA, LMO2, LOC100131993, LOC100133583, LOC100288617, LOC100509635, LOC100510519, LPAR6, LSP1, LTA4H, LYZ,
MAP3K8, MAP7D1, MARCKSL1, MCUB, MEF2C, MGST1, MIR22HG, MIR23AHG, MN1, MPEG1, MTCH1, MYO1F, NACA, NAP1L1, NCKAP1L, NFXL1, NXF1, OLR1, PABPC1, PABPC3, PCBP1, PECAM1, PFDN5, PKIB, PLIN3,
PLXDC2, PPIA, PPIF, PRR13, PSAP, PSENEN, PTDSS1, PTGES3, PTGFRN, RACK1, RASA1, RASA4, RASSF2, RCBTB2, RGCC, RGS1, RGS2, RNASE6, RPL10A, RPL11, RPL12, RPL13, RPL13A, RPL13AP6, RPL15,
RPL17, RPL18, RPL18AP3, RPL19, RPL21, RPL22, RPL23A, RPL24, RPL26, RPL27, RPL27A, RPL28, RPL29, RPL3, RPL30, RPL31, RPL32, RPL34, RPL35, RPL36, RPL36A, RPL37A, RPL39, RPL4, RPL41,
RPL5, RPL6, RPL7, RPL7A, RPL8, RPL9, RPLP0, RPLP0P6, RPLP1, RPLP2, RPS11, RPS12, RPS13, RPS14, RPS14P3, RPS15, RPS16, RPS17, RPS18, RPS19, RPS2, RPS21, RPS23, RPS24, RPS26,
RPS27, RPS29, RPS3, RPS3A, RPS4X, RPS5, RPS6, RPS6KA1, RPS7, RPS8, RPS9, RPSA, S100A10, S100A4, S100A6, SEC11A, SH3BGRL3, SLC25A19, SLC25A3, SLC25A5, SLC25A6, SNHG6, SORL1, ST8SIA4, STARD7,
STK24, STK38L, TGFBI, TGFBR2, TIMP1, TIPARP, TLR1, TMBIM6, TMEM167A, TMEM170B, TMEM51, TOMM7, TPST1, TPT1, TYROBP, UBA52, UBE2E3, UBE2R2, UQCRC1, VCAN, VRK2, XYLT1, YBX1, YPEL5, YWHAZ,
ZFAS1, ZFP36, ZSWIM6, ZYX
